Gene list: BRD-K42805893_HG-14-8-02_HCC515_24_h_1.11_um
Species: Homo sapiens
Database: Harmonizome dataset LINCS L1000 CMAP Signatures of Differentially Expressed Genes for Small Molecules
Set type: small molecule perturbation
Association: gene-small molecule associations by differential expression of gene following small molecule perturbation
Measurement: gene expression by L1000 assay

Increased expression (53):
- CARMIL1 (capping protein regulator and myosin 1 linker 1)
- NEAT1 (nuclear paraspeckle assembly transcript 1)
- H2AC6 (H2A clustered histone 6)
- CYP4B1 (cytochrome P450 family 4 subfamily B member 1)
- KCNJ15 (potassium inwardly rectifying channel subfamily J member 15)
- NUPR1 (nuclear protein 1, transcriptional regulator)
- AMOTL2 (angiomotin like 2)
- PRSS23 (serine protease 23)
- SELENOP (selenoprotein P)
- CLU (clusterin)
- SCGB1A1 (secretoglobin family 1A member 1)
- XBP1 (X-box binding protein 1)
- HOXC6 (homeobox C6)
- SORL1 (sortilin related receptor 1)
- CDH1 (cadherin 1)
- GSTA1 (glutathione S-transferase alpha 1)
- MYO6 (myosin VI)
- TOX3 (TOX high mobility group box family member 3)
- UGDH (UDP-glucose 6-dehydrogenase)
- WFDC2 (WAP four-disulfide core domain 2)
- ATP9A (ATPase phospholipid transporting 9A)
- MSMB (microseminoprotein beta)
- IFI27 (interferon alpha inducible protein 27)
- ADIRF (adipogenesis regulatory factor)
- CYP1B1 (cytochrome P450 family 1 subfamily B member 1)
- SCNN1A (sodium channel epithelial 1 subunit alpha)
- BPIFA1 (BPI fold containing family A member 1)
- CPD (carboxypeptidase D)
- COBLL1 (cordon-bleu WH2 repeat protein like 1)
- ALCAM (activated leukocyte cell adhesion molecule)
- RARRES1 (retinoic acid receptor responder 1)
- CMAHP (cytidine monophospho-N-acetylneuraminic acid hydroxylase, pseudogene)
- CSTA (cystatin A)
- PPL (periplakin)
- VGLL3 (vestigial like family member 3)
- PAPSS2 (3'-phosphoadenosine 5'-phosphosulfate synthase 2)
- MYLK (myosin light chain kinase)
- C3 (complement C3)
- UCP2 (uncoupling protein 2)
- MME (membrane metalloendopeptidase)
- TACSTD2 (tumor associated calcium signal transducer 2)
- ENPP2 (ectonucleotide pyrophosphatase/phosphodiesterase 2)
- AKR1C1 (aldo-keto reductase family 1 member C1)
- AMIGO2 (adhesion molecule with Ig like domain 2)
- MVP (major vault protein)
- TSPAN12 (tetraspanin 12)
- AKR1C3 (aldo-keto reductase family 1 member C3)
- 1060P11.3
- AKR1C2 (aldo-keto reductase family 1 member C2)
- MUC1 (mucin 1, cell surface associated)
- CASP7 (caspase 7)
- GNAS (GNAS complex locus)
- SLC38A1 (solute carrier family 38 member 1)

Decreased expression (56):
- ARL4C (ARF like GTPase 4C)
- AZGP1 (alpha-2-glycoprotein 1, zinc-binding)
- CALML5 (calmodulin like 5)
- CHIC2 (cysteine rich hydrophobic domain 2)
- CLC (Charcot-Leyden crystal galectin)
- COL6A2 (collagen type VI alpha 2 chain)
- COTL1 (coactosin like F-actin binding protein 1)
- CXCL8 (C-X-C motif chemokine ligand 8)
- DUSP4 (dual specificity phosphatase 4)
- DUSP5 (dual specificity phosphatase 5)
- DUSP6 (dual specificity phosphatase 6)
- ETV1 (ETS variant transcription factor 1)
- ETV5 (ETS variant transcription factor 5)
- F2RL1 (F2R like trypsin receptor 1)
- FABP5 (fatty acid binding protein 5)
- FABP7 (fatty acid binding protein 7)
- FOSL1 (FOS like 1, AP-1 transcription factor subunit)
- FST (follistatin)
- HBEGF (heparin binding EGF like growth factor)
- IER3 (immediate early response 3)
- IER5 (immediate early response 5)
- IFRD2 (interferon related developmental regulator 2)
- KLK5 (kallikrein related peptidase 5)
- MAFF (MAF bZIP transcription factor F)
- MALL (mal, T cell differentiation protein like)
- MT1E (metallothionein 1E)
- NAMPT (nicotinamide phosphoribosyltransferase)
- NPTX2 (neuronal pentraxin 2)
- NT5E (5'-nucleotidase ecto)
- PDE4B (phosphodiesterase 4B)
- PHLDA1 (pleckstrin homology like domain family A member 1)
- PHLDA2 (pleckstrin homology like domain family A member 2)
- PLAT (plasminogen activator, tissue type)
- PLAUR (plasminogen activator, urokinase receptor)
- PRG2 (proteoglycan 2, pro eosinophil major basic protein)
- PRSS3 (serine protease 3)
- PTX3 (pentraxin 3)
- RAB20 (RAB20, member RAS oncogene family)
- RAMP1 (receptor activity modifying protein 1)
- RBP1 (retinol binding protein 1)
- RFC2 (replication factor C subunit 2)
- RFC5 (replication factor C subunit 5)
- RGS2 (regulator of G protein signaling 2)
- RNF128 (ring finger protein 128)
- RPS4Y1 (ribosomal protein S4 Y-linked 1)
- RRM2 (ribonucleotide reductase regulatory subunit M2)
- SFRP1 (secreted frizzled related protein 1)
- SLC39A14 (solute carrier family 39 member 14)
- SPRY2 (sprouty RTK signaling antagonist 2)
- SPRY4 (sprouty RTK signaling antagonist 4)
- SRPX (sushi repeat containing protein X-linked)
- STC1 (stanniocalcin 1)
- STX1A (syntaxin 1A)
- TM4SF1 (transmembrane 4 L six family member 1)
- TMEM158 (transmembrane protein 158)
- TSPAN4 (tetraspanin 4)
